Flutamide_SNU-1
Homo sapiens, Harmonizome dataset Tahoe Therapeutics Tahoe 100M Perturbation Atlas

Flutamide perturbation in SNU-1 cell line (Tahoe Therapeutics)

Set type: drug perturbation
Association: gene-drug perturbation associations by differential expression of gene following drug perturbation
Measurement: gene expression by RNA-seq

Increased expression (100):
- EEF2 (eukaryotic translation elongation factor 2)
- SCD (stearoyl-CoA desaturase)
- CITED2 (Cbp/p300 interacting transactivator with ED-rich tail 2)
- ERO1A (endoplasmic reticulum oxidoreductase 1 alpha)
- FLNB (filamin B)
- BNIP3L (BCL2 interacting protein 3 like)
- ITGB1 (integrin subunit beta 1)
- RBPJ (recombination signal binding protein for immunoglobulin kappa J region)
- NUP58 (nucleoporin 58)
- NFAT5 (nuclear factor of activated T cells 5)
- GBE1 (1,4-alpha-glucan branching enzyme 1)
- PFN1 (profilin 1)
- ENO2 (enolase 2)
- ADAM10 (ADAM metallopeptidase domain 10)
- RPS2 (ribosomal protein S2)
- BNIP3 (BCL2 interacting protein 3)
- PRELID2 (PRELI domain containing 2)
- ZNF292 (zinc finger protein 292)
- MINDY2 (MINDY lysine 48 deubiquitinase 2)
- AKAP9 (A-kinase anchoring protein 9)
- SET (SET nuclear proto-oncogene)
- NCEH1 (neutral cholesterol ester hydrolase 1)
- TMF1 (TATA element modulatory factor 1)
- LDHA (lactate dehydrogenase A)
- TMEM41B (transmembrane protein 41B)
- ACTG1 (actin gamma 1)
- MLLT10 (MLLT10 histone lysine methyltransferase DOT1L cofactor)
- PGK1 (phosphoglycerate kinase 1)
- RPS12 (ribosomal protein S12)
- PCBP2 (poly(rC) binding protein 2)
- SRRM2 (serine/arginine repetitive matrix 2)
- PLK2 (polo like kinase 2)
- CCND1 (cyclin D1)
- ECT2 (epithelial cell transforming 2)
- PHLDA1 (pleckstrin homology like domain family A member 1)
- HDAC9 (histone deacetylase 9)
- ZNF608 (zinc finger protein 608)
- KMT2E (lysine methyltransferase 2E (inactive))
- NCKAP1 (NCK associated protein 1)
- EZR (ezrin)
- RAB6A (RAB6A, member RAS oncogene family)
- HMGA1 (high mobility group AT-hook 1)
- DSCAM (DS cell adhesion molecule)
- CENPF (centromere protein F)
- DDIT4 (DNA damage inducible transcript 4)
- HILPDA (hypoxia inducible lipid droplet associated)
- PABPC1 (poly(A) binding protein cytoplasmic 1)
- TMEM14B (transmembrane protein 14B)
- PYGB (glycogen phosphorylase B)
- VMP1 (vacuole membrane protein 1)
- COG6 (component of oligomeric golgi complex 6)
- PCBP1 (poly(rC) binding protein 1)
- MXI1 (MAX interactor 1, dimerization protein)
- EGFR (epidermal growth factor receptor)
- FAT1 (FAT atypical cadherin 1)
- YEATS2 (YEATS domain containing 2)
- PPP3CA (protein phosphatase 3 catalytic subunit alpha)
- GOLGA4 (golgin A4)
- PUM2 (pumilio RNA binding family member 2)
- ZMYM2 (zinc finger MYM-type containing 2)
- RNF145 (ring finger protein 145)
- NBAS (NBAS subunit of NRZ tethering complex)
- PKM (pyruvate kinase M1/2)
- ATRN (attractin)
- RACK1 (receptor for activated C kinase 1)
- VPS13A (vacuolar protein sorting 13 homolog A)
- P4HA1 (prolyl 4-hydroxylase subunit alpha 1)
- PNISR (PNN interacting serine and arginine rich protein)
- KDM4C (lysine demethylase 4C)
- HSPD1 (heat shock protein family D (Hsp60) member 1)
- ARRDC3 (arrestin domain containing 3)
- PICALM (phosphatidylinositol binding clathrin assembly protein)
- HOOK2 (hook microtubule tethering protein 2)
- NFE2L1 (NFE2 like bZIP transcription factor 1)
- RELA (RELA proto-oncogene, NF-kB subunit)
- SPRY4 (sprouty RTK signaling antagonist 4)
- BIRC6 (baculoviral IAP repeat containing 6)
- INSIG2 (insulin induced gene 2)
- SREBF2 (sterol regulatory element binding transcription factor 2)
- RPL3 (ribosomal protein L3)
- TXNIP (thioredoxin interacting protein)
- RAD23B (RAD23 nucleotide excision repair protein B)
- ZBTB20 (zinc finger and BTB domain containing 20)
- IBTK (inhibitor of Bruton tyrosine kinase)
- WDR45B (WD repeat domain 45B)
- ELOVL5 (ELOVL fatty acid elongase 5)
- PTTG1IP (PTTG1 interacting protein)
- ANKRD12 (ankyrin repeat domain 12)
- MYOF (myoferlin)
- MYC (MYC proto-oncogene, bHLH transcription factor)
- HUWE1 (HECT, UBA and WWE domain containing E3 ubiquitin protein ligase 1)
- MGAT5 (alpha-1,6-mannosylglycoprotein 6-beta-N-acetylglucosaminyltransferase)
- SEC24A (SEC24 homolog A, COPII component)
- TBC1D22A (TBC1 domain family member 22A)
- GLS2 (glutaminase 2)
- NAMPT (nicotinamide phosphoribosyltransferase)
- FAM117B (family with sequence similarity 117 member B)
- YTHDC1 (YTH N6-methyladenosine RNA binding protein C1)
- EIF1 (eukaryotic translation initiation factor 1)
- PSAT1 (phosphoserine aminotransferase 1)

Decreased expression (100):
- AHNAK (AHNAK nucleoprotein)
- HSPA5 (heat shock protein family A (Hsp70) member 5)
- PTMA (prothymosin alpha)
- RBMS3 (RNA binding motif single stranded interacting protein 3)
- VCL (vinculin)
- FOXP1 (forkhead box P1)
- PDE4B (phosphodiesterase 4B)
- B3GALT1 (beta-1,3-galactosyltransferase 1)
- TPT1 (tumor protein, translationally-controlled 1)
- HSP90B1 (heat shock protein 90 beta family member 1)
- RPS6 (ribosomal protein S6)
- CPED1 (cadherin like and PC-esterase domain containing 1)
- SSBP2 (single stranded DNA binding protein 2)
- ENOX1 (ecto-NOX disulfide-thiol exchanger 1)
- HNRNPA2B1 (heterogeneous nuclear ribonucleoprotein A2/B1)
- BMP10 (bone morphogenetic protein 10)
- CALM2 (calmodulin 2)
- TMSB4X (thymosin beta 4 X-linked)
- CAMKMT (calmodulin-lysine N-methyltransferase)
- DLG1 (discs large MAGUK scaffold protein 1)
- INPP4B (inositol polyphosphate-4-phosphatase type II B)
- ZMYND8 (zinc finger MYND-type containing 8)
- EML4 (EMAP like 4)
- STAT1 (signal transducer and activator of transcription 1)
- GAPDH (glyceraldehyde-3-phosphate dehydrogenase)
- TNFRSF11B (TNF receptor superfamily member 11b)
- RPLP1 (ribosomal protein lateral stalk subunit P1)
- RPS24 (ribosomal protein S24)
- HDLBP (high density lipoprotein binding protein)
- MTHFD1L (methylenetetrahydrofolate dehydrogenase (NADP+ dependent) 1 like)
- HSP90AA1 (heat shock protein 90 alpha family class A member 1)
- ZFAND3 (zinc finger AN1-type containing 3)
- PDE7B (phosphodiesterase 7B)
- RPS23 (ribosomal protein S23)
- NUCKS1 (nuclear casein kinase and cyclin dependent kinase substrate 1)
- GLI3 (GLI family zinc finger 3)
- NFE2L2 (NFE2 like bZIP transcription factor 2)
- NT5C2 (5'-nucleotidase, cytosolic II)
- ARFGEF2 (ARF guanine nucleotide exchange factor 2)
- RRBP1 (ribosome binding protein 1)
- CUX1 (cut like homeobox 1)
- HNRNPH1 (heterogeneous nuclear ribonucleoprotein H1)
- CANX (calnexin)
- EIF4G3 (eukaryotic translation initiation factor 4 gamma 3)
- SEMA3A (semaphorin 3A)
- RPS21 (ribosomal protein S21)
- HIBCH (3-hydroxyisobutyryl-CoA hydrolase)
- MDM2 (MDM2 proto-oncogene)
- RPL34 (ribosomal protein L34)
- TCF7L2 (transcription factor 7 like 2)
- S100A10 (S100 calcium binding protein A10)
- RPL19 (ribosomal protein L19)
- MYO5C (myosin VC)
- HMGB1 (high mobility group box 1)
- HSPB1 (heat shock protein family B (small) member 1)
- BPTF (bromodomain PHD finger transcription factor)
- RPLP2 (ribosomal protein lateral stalk subunit P2)
- RHEB (Ras homolog, mTORC1 binding)
- ANKRD11 (ankyrin repeat domain 11)
- SLC5A3 (solute carrier family 5 member 3)
- CYB5B (cytochrome b5 type B)
- MLIP (muscular LMNA interacting protein)
- RPS27A (ribosomal protein S27a)
- RPS25 (ribosomal protein S25)
- TM4SF1 (transmembrane 4 L six family member 1)
- COMMD10 (COMM domain containing 10)
- HNRNPK (heterogeneous nuclear ribonucleoprotein K)
- GLI2 (GLI family zinc finger 2)
- SLC1A3 (solute carrier family 1 member 3)
- RSL1D1 (ribosomal L1 domain containing 1)
- UNC13A (unc-13 homolog A)
- HNRNPU (heterogeneous nuclear ribonucleoprotein U)
- EXOC4 (exocyst complex component 4)
- ARID1B (AT-rich interaction domain 1B)
- PATJ (PATJ crumbs cell polarity complex component)
- FUS (FUS DNA/RNA binding protein)
- AP3B1 (adaptor related protein complex 3 subunit beta 1)
- RPL32 (ribosomal protein L32)
- RPS11 (ribosomal protein S11)
- ZNFX1 (zinc finger NFX1-type containing 1)
- RPS5 (ribosomal protein S5)
- ZNF438 (zinc finger protein 438)
- HSPH1 (heat shock protein family H (Hsp110) member 1)
- DPYD (dihydropyrimidine dehydrogenase)
- SSH2 (slingshot protein phosphatase 2)
- RPL12 (ribosomal protein L12)
- LRPPRC (leucine rich pentatricopeptide repeat containing)
- GCLM (glutamate-cysteine ligase modifier subunit)
- CRPPA (CDP-L-ribitol pyrophosphorylase A)
- RPL9 (ribosomal protein L9)
- IFI16 (interferon gamma inducible protein 16)
- FNDC3B (fibronectin type III domain containing 3B)
- ZMYM4 (zinc finger MYM-type containing 4)
- RERE (arginine-glutamic acid dipeptide repeats)
- OGA (O-GlcNAcase)
- TJP1 (tight junction protein 1)
- EPS8 (EGFR pathway substrate 8, signaling adaptor)
- DEK (DEK proto-oncogene)
- TPM4 (tropomyosin 4)
- UBR5 (ubiquitin protein ligase E3 component n-recognin 5)
